Gene list: BRD-K65182930_NVP-AUY922_MDAMB231_24_h_0.04_um
Species: Homo sapiens
Database: Harmonizome dataset LINCS L1000 CMAP Signatures of Differentially Expressed Genes for Small Molecules
Set type: small molecule perturbation
Association: gene-small molecule associations by differential expression of gene following small molecule perturbation
Measurement: gene expression by L1000 assay

Increased expression (98):
NUCB2, QPRT, DDIT4, HSPA1A, TSPAN13, MRTFB, MAGEH1, SLC2A3, DNAJB1, ANOS1, NISCH, KDELR3, ADAMTS1, CCL20, SPON2, FDFT1, FBLN1, CTSH, FLRT2, WFS1, CRABP2, ADAM10, NXN, PDZK1IP1, ERBB3,
RGS2, MSMO1, NAT1, NIPSNAP1, ACSL3, TUSC3, RPL31, SC5D, DHCR24, HSPH1, LCN2, BST2, RPL37A, RCN1, SLC1A1, HMGCS1, BRD8, SIDT2, IDI1, DAPK1, RAB11FIP1, DCN, ARID5B, RPL38, AQP1,
CASP10, HMGCR, EPAS1, RAPGEF2, GLUL, MYRF, SCD, CCNG1, ABHD4, KIF2C, SDC2, FTH1, TNNC1, HSPA8, OGT, MAGED2, CRYAB, SLC6A14, SERP1, SQLE, CAP2, HLA-E, SPR, MAN2A1, AQP3,
SERPINH1, ADGRG6, MAGED1, C1orf115, CRYZ, ADA, YPEL5, CASP7, SPINT1, VNN1, CFB, SORD, KRT14, SIK1, 1060P11.3, PI3, SLC39A6, GATA3, TNNT1, SLC11A2, GPC3, MYH10, H2AC6

Decreased expression (86):
SRPX, DUSP6, SPRY4, CA2, RFC2, MYO10, IER2, SPRY2, HBEGF, CD58, PRIM1, MCM7, MCM5, FABP5, ZFP36L1, POLR1G, MCM6, FOSL1, CD44, RRS1, ETV1, EMP1, MTSS1, LIF, IER3,
MAPKAPK3, PCNA, ID1, TGFBI, SLC20A1, SERPINE1, NIBAN1, COTL1, MTCH2, APLP2, PRPF4, RNF128, MYBL2, ADRB2, BIRC2, PLAUR, DUSP4, EREG, F2RL1, CDC25A, MTHFD1, GEM, CLC, GINS2, G0S2,
GINS1, S100A2, ALDH1A3, MAP1B, DTL, SERPINE2, DDB2, STX1A, CALML5, PHLDA2, CEP170, TFDP1, TMEM158, VCAN, MCM2, POLE2, GATM, CKLF, PRKAR2B, MCM4, PLAU, CXCL8, PHLDA1, HMGA1, UNG,
MCM3, INHBA, MCUR1, SOX9, PCOLCE2, AXL, SLC5A6, SMURF2, EPN2, WSB2, SPOCK1
